Organism: Homo sapiens
Source: Enrichr library LINCS L1000 Chem Pert
Set type: genes differentially expressed after treatment with a drug or compound
Resource: https://clue.io/

Up-regulated or higher (94):
AARS1 ABCA5 ABLIM1 ACAA2 ACOX3 ALMS1 ANP32A AP1M2 AP2B1 APOE ARID4B ARMC6 ARPC2 ASB4 ASPN ATG9A ATP2B2 ATXN10 AURKA CA3 CALU CAPZA2 CARD8 CASC3 CAV2
CCHCR1 CCNA2 CEP164 CEP76 CFLAR CHCHD7 CLASP2 CLCNKB CLDND1 CLEC4A CNOT1 CNPPD1 CREB3L1 CRYZ CYLD DAG1 DDIT4 DGCR6L DICER1 DNAI2 DOCK6 DPM2 DYRK2 ELP4 ENTPD4
EPRS1 FBLN1 FBXO24 FRMPD1 FRS2 GDF10 GJA4 GNL3L HEBP1 HERC5 HEXB HLA-DRA HLF HLTF HMGXB4 HRH3 HTR3A HTR5A HUNK IL21R ITGA8 ITGAE KBTBD2 LOC440434 LRP1
LRPAP1 MAP2K2 NOP14-AS1 NOX4 NPRL3 NSUN5 NSUN5P1 P4HTM PLPBP RBMX RPA1 SND1-IT1 SOS2 STAT3 SYNE2 TMEM59L TNFAIP8 TP53 ZNF287

Down-regulated or lower (105):
- ABR (ABR activator of RhoGEF and GTPase)
- ACRV1 (acrosomal vesicle protein 1)
- ACTL8 (actin like 8)
- ADAM5 (ADAM metallopeptidase domain 5 (pseudogene))
- ADGRE3 (adhesion G protein-coupled receptor E3)
- AGXT (alanine--glyoxylate aminotransferase)
- ALDH18A1 (aldehyde dehydrogenase 18 family member A1)
- ALDOB (aldolase, fructose-bisphosphate B)
- AMH (anti-Mullerian hormone)
- AMZ2 (archaelysin family metallopeptidase 2)
- ANKRD36BP2 (ankyrin repeat domain 36B pseudogene 2)
- AP1S1 (adaptor related protein complex 1 subunit sigma 1)
- AP1S2 (adaptor related protein complex 1 subunit sigma 2)
- APPBP2 (amyloid beta precursor protein binding protein 2)
- ARHGDIB (Rho GDP dissociation inhibitor beta)
- ARHGEF40 (Rho guanine nucleotide exchange factor 40)
- ARMC8 (armadillo repeat containing 8)
- ARMC9 (armadillo repeat containing 9)
- ASB1 (ankyrin repeat and SOCS box containing 1)
- ATP5MJ (ATP synthase membrane subunit j)
- BAD (BCL2 associated agonist of cell death)
- BLCAP (BLCAP apoptosis inducing factor)
- BRCA2 (BRCA2 DNA repair associated)
- BTN3A1 (butyrophilin subfamily 3 member A1)
- C2CD2 (C2 calcium dependent domain containing 2)
- CALB2 (calbindin 2)
- CAPN1 (calpain 1)
- CAPRIN1 (cell cycle associated protein 1)
- CASKIN2 (CASK interacting protein 2)
- CCDC91 (coiled-coil domain containing 91)
- CD47 (CD47 molecule)
- CD7 (CD7 molecule)
- CD84 (CD84 molecule)
- CDHR1 (cadherin related family member 1)
- CDKL5 (cyclin dependent kinase like 5)
- CENPA (centromere protein A)
- CENPE (centromere protein E)
- CHRNA4 (cholinergic receptor nicotinic alpha 4 subunit)
- CHRNG (cholinergic receptor nicotinic gamma subunit)
- CIAO3 (cytosolic iron-sulfur assembly component 3)
- CLN3 (CLN3 lysosomal/endosomal transmembrane protein, battenin)
- CNOT3 (CCR4-NOT transcription complex subunit 3)
- CNOT8 (CCR4-NOT transcription complex subunit 8)
- COL4A6 (collagen type IV alpha 6 chain)
- COL5A1 (collagen type V alpha 1 chain)
- CYP2D6 (cytochrome P450 family 2 subfamily D member 6 (gene/pseudogene))
- DAXX (death domain associated protein)
- DEGS1 (delta 4-desaturase, sphingolipid 1)
- DENR (density regulated re-initiation and release factor)
- DKK3 (dickkopf Wnt signaling pathway inhibitor 3)
- DUSP3 (dual specificity phosphatase 3)
- EGR1 (early growth response 1)
- EPB41L1 (erythrocyte membrane protein band 4.1 like 1)
- EPS8 (EGFR pathway substrate 8, signaling adaptor)
- ERLIN1 (ER lipid raft associated 1)
- FAM234B (family with sequence similarity 234 member B)
- FGF18 (fibroblast growth factor 18)
- FGFR2 (fibroblast growth factor receptor 2)
- FOLH1 (folate hydrolase 1)
- FRAT1 (FRAT regulator of Wnt signaling pathway 1)
- FRAT2 (FRAT regulator of Wnt signaling pathway 2)
- GABRG2 (gamma-aminobutyric acid type A receptor subunit gamma2)
- GABRR2 (gamma-aminobutyric acid type A receptor subunit rho2)
- GATA3 (GATA binding protein 3)
- GFI1B (growth factor independent 1B transcriptional repressor)
- GMIP (GEM interacting protein)
- GNAS (GNAS complex locus)
- GORASP2 (golgi reassembly stacking protein 2)
- GPATCH3 (G-patch domain containing 3)
- GRID2 (glutamate ionotropic receptor delta type subunit 2)
- GUCA2B (guanylate cyclase activator 2B)
- GUCY1A2 (guanylate cyclase 1 soluble subunit alpha 2)
- IFI44L (interferon induced protein 44 like)
- IL1B (interleukin 1 beta)
- IL1R1 (interleukin 1 receptor type 1)
- IL27RA (interleukin 27 receptor subunit alpha)
- ITGB3 (integrin subunit beta 3)
- LAGE3 (L antigen family member 3)
- LSR (lipolysis stimulated lipoprotein receptor)
- MAPKAPK5 (MAPK activated protein kinase 5)
- MYL9 (myosin light chain 9)
- NPBWR2 (neuropeptides B and W receptor 2)
- NPRL2 (NPR2 like, GATOR1 complex subunit)
- NR2F6 (nuclear receptor subfamily 2 group F member 6)
- PHC1 (polyhomeotic homolog 1)
- PLOD3 (procollagen-lysine,2-oxoglutarate 5-dioxygenase 3)
- PMP22 (peripheral myelin protein 22)
- PMPCA (peptidase, mitochondrial processing subunit alpha)
- PNLIPRP2 (pancreatic lipase related protein 2 (gene/pseudogene))
- PRKACA (protein kinase cAMP-activated catalytic subunit alpha)
- PSME2 (proteasome activator subunit 2)
- RAB27A (RAB27A, member RAS oncogene family)
- RARB (retinoic acid receptor beta)
- SMC4 (structural maintenance of chromosomes 4)
- SMYD3 (SET and MYND domain containing 3)
- ST3GAL6 (ST3 beta-galactoside alpha-2,3-sialyltransferase 6)
- STAT5B (signal transducer and activator of transcription 5B)
- TCEA2 (transcription elongation factor A2)
- TFDP1 (transcription factor Dp-1)
- THAP11 (THAP domain containing 11)
- TIMM17B (translocase of inner mitochondrial membrane 17B)
- TMCO1 (transmembrane and coiled-coil domains 1)
- ZC2HC1C (zinc finger C2HC-type containing 1C)
- ZDHHC6 (zDHHC palmitoyltransferase 6)
- ZSCAN2 (zinc finger and SCAN domain containing 2)

Set: CPC016 A549 24H-camptothecin-10.0
